Organism: Homo sapiens
Source: CM4AI KOLF21J CRISPRi Gene Perturbation Atlas, Harmonizome

Up-regulated genes (227):
TMEM225B, NR2E1, LAMB3, ISCU, SERPINB3, NXPH3, HADHA, TIMP3, ANKRD27, FOXP3, LOC124900192, ITGA11, KCNF1, IGFALS, FIGNL2, SLC4A1, TMIGD1, MYO18B, IFIT2, ABCD2, TSPAN32, PRRT1B, VIT, TMEM176A, ZFP90,
CFAP97D2, CD48, AKR1B10, S100G, NRROS, PGR, HPX, BMERB1, MOGAT2, THTPA, IL5, SLC38A3, VCX3B, SERPINB7, TBX1, OR5H2, SLC51B, MAP3K15, PRSS21, ALOX15, LHX8, TNFSF14, THEMIS, BTG4, CEP72,
FXYD2, ALOX15B, PARP15, DIPK2B, SPATA46, RETN, SLC22A14, GOLGA6A, SIM2, IL18R1, AKTIP, SMPD3, SLC7A4, WTIP, IL33, ADTRP, CCR6, KDM3B, SANBR, RSPH10B, TEX13C, GPR62, TUBA3D, PPEF2, PIP4P2,
TMEM191B, ATF5, YPEL4, C3orf22, PSCA, LAMP3, WNT8B, ALDH3A1, TM7SF2, NTN3, NXF2B, WDR64, APOL1, KLRF1, HOPX, COX17, TPBGL, IFT122, NUGGC, MEIKIN, CCN5, SLC45A2, CEND1, P2RY13, NR1I3,
ZBED4, ZNF540, SLC4A8, IBSP, TREML2, ZC3H12D, SDS, OR2L2, CIMAP1B, PIP4P1, WNT5B, DAB2, NOP2, PLAU, CCDC70, TNFRSF13B, VAX2, APOLTP, ADRA1B, ETV3L, PSG8, FAM167B, CA9, OSGIN1, MIDN,
LY6K, RBM38, SELENBP1, ICAM2, PSD2, LOX, TCEAL1, CLEC18A, NEU1, HGD, OR5A1, PATE3, SPRR2F, KLK11, RGS13, PTH1R, WASF1, CTAGE1, ANGPTL8, APOL6, FOXC2, ABI3BP, CDH9, CES4A, KCTD11,
SCN2B, GLUD2, ARL13A, ACKR2, CFAP45, KMT2D, KLB, ITIH6, AQP7, STX11, TRIM23, DEFB135, SLITRK1, CDH17, SLCO1C1, PAX2, GCOM1, JTB, MIP, KCNH6, KCNK9, OR1B1, CASQ2, GLYATL1B, CFHR3,
INSM1, CNTN6, BIRC7, PDCL2, P2RX2, TAGLN3, LMX1B, GPAT3, ZNF250, NR5A1, KCNH3, NKX2-5, FPR2, PTH, SMOC2, CYP4F8, TRPM2, GRIA2, LIPH, DSG1, SERPINB2, MAS1, ARHGDIG, YIPF7, FGF10,
RTP3, EFCC1, LPO, PAX7, NMUR1, MYO1F, GJB5, CCDC17, TAL2, CD163, UNC13C, SGCA, FGF8, SLC39A5, SLFN14, NPSR1, STOML3, IZUMO3, CYP2C9, HMOX1, PCDHA10, ZIM2, SLC25A6, IL16, FADS6,
FABP1, LILRA2

Silenced gene: C5orf15
